Gene list: GSE129389 0 V 5 TROPIFEXOR MOUSE
Species: Mus musculus
Database: Enrichr library RummaGEO DrugPerturbations 2025
Study: GSE129389
Set type: genes differentially expressed after treatment with a drug or compound
Resource: https://rummageo.com/

Up-regulated or higher (1594):
4833439L19Rik, Aadat, Aarsd1, Aass, Abat, Abcb11, Abcb8, Abce1, Abcf1, Abcg1, Abcg5, Abhd10, Abhd11, Abhd12, Abhd15, Ablim1, Acad10, Acad9, Acbd3, Ace, Acmsd, Aco1, Aco2, Acot13, Acot6,
Acot7, Acot9, Acox3, Acp6, Acsf2, Acsf3, Actg1, Adamts15, Adamts7, Adck1, Adgrl2, Adh4, Adh5, Adhfe1, Adipor1, Adprm, Adsl, Adss1, Adss2, Afg1l, Afg2a, Agap1, Agbl3, Agmo, Agpat1,
Agpat3, Agpat5, Agxt2, Ahcyl2, Aida, Aifm1, Aifm2, Ajuba, Ak2, Ak3, Ak4, Akirin1, Akr1b1, Akr1d1, Akr1e1, Alas1, Aldh1a3, Aldh1b1, Aldh1l1, Aldh4a1, Aldoc, Alg10, Alg14, Alpk1, Alpl,
Amacr, Ambra1, Amdhd1, Amn, Angel2, Angpt4, Angptl2, Ankrd13c, Anks1, Anln, Antxr2, Anxa4, Anxa5, Anxa6, Anxa7, Anxa9, Ap1ar, Ap1s1, Ap2s1, Ap4b1, Ap4s1, Apbb3, Apeh, Apobec1, Apoc2,
Apoo, Apool, Aprt, Aqp4, Arap1, Por, Arfrp1, Arhgap18, Arhgap23, Arhgef16, Arhgef19, Arhgef37, Arhgef39, Arhgef5, Arhgef7, Arid1b, Arl4d, Arl5b, Arl6ip5, Armc8, Armh3, Arpc1a, Arpc2, Arpc5, Arrdc2,
Asap3, Asb4, Ascc1, Asgr2, Asic5, Aspg, Asrgl1, Ass1, Atf3, Atg16l1, Atg5, Atl3, Atp4a, Atp5f1a, Atp5f1b, Atp5f1c, Atp5f1d, Atp5f1e, Atp5mc1, Atp5mc3, Atp5me, Atp5mg, Atp5pb, Atp5po, Atp6v0a1,
Atp8b1, Atp9a, Atpaf1, Atxn10, B3galt6, B4galt5, Babam2, Bad, Baiap2, Bak1, Bcl2, Bcl2l1, Bcl2l13, Bdh2, Bex2, Bex4, Bhmt, Bhmt2, Blcap, Bltp2, Bmp6, Bmp7, Bnip2, Bola3, Brms1,
Bsg, Bsn, Btbd8, Btg2, Btg3, Bud23, Bzw1, C1qbp, C1qtnf3, Ca8, Cab39l, Cabin1, Cacna1b, Cacna2d4, Cadm1, Camk2b, Camk2d, Camkmt, Cant1, Cap2, Capn10, Capns1, Caprin1, Capza1, Cpb2,
Casp7, Casr, Cast, Cav1, Cbr1, Cbr4, Ccar1, Ccdc107, Ccdc120, Ccdc122, Ccdc174, Ccdc3, Ccdc38, Ccdc66, Ccdc68, Ccdc86, Ccdc88c, Ccna2, Ccnb1, Ccnd1, Ccpg1, Ccs, Cct7, Cd151, Cd2bp2,
Cd82, Cd83, Cdc20, Cdc23, Cdc25c, Cdc37, Cdc42ep1, Cdc42se1, Cdc5l, Cdc6, Cdca2, Cdcp1, Cdh15, Cdh19, Cdhr5, Cdk5, Cdk8, Cdkl2, Cdkn2c, Cds2, Celsr1, Cenpt, Cep15, Cers2, Cfap54,
Cfb, Cfl2, Cgnl1, Cgref1, Cgrrf1, Chd1l, Chic2, Chmp2a, Chmp2b, Chmp4c, Chrm1, Churc1, Ciapin1, Cib3, Cimap1b, Ckap2, Clcn7, Cldn6, Clic3, Clint1, Cln5, Clns1a, Clpb, Clu, Clybl,
Cngb3, Cnn3, Cnnm3, Coa4, Coa8, Cog1, Cog4, Cog5, Cog8, Col12a1, Col9a2, Comt, Copg2, Cops7a, Copz1, Coq10b, Coq2, Coq3, Coq7, Coq9, Coro6, Cox17, Cox19, Cox20, Cox5a,
Cox5b, Cox7a2l, Coxfa4, Cp, Cpap, Cps1, Cpsf4l, Cpt2, Cr1l, Creb3, Creb3l3, Crebzf, Crim1, Crip2, Crls1, Crnkl1, Crtc3, Crygn, Cryl1, Cryz, Csnk1d, Csrp2, Cstf2t, Cth, Ctnna1,
Ctnnbip1, Ctnnd1, Ctnnd2, Ctns, Ctps1, Ctr9, Ctso, Cul4a, Cxadr, Cyb561, Cyb5d1, Cyb5d2, Cyc1, Cyp26a1, CYP2F1, Cyp2u1, Cyp4v3, Cyp51, D5Ertd579e, Daam1, Dact2, Dcaf5, Dchs2, Dcph1, Dctn1,
Ddah1, Ddo, Ddt, Ddx1, Ddx20, Ddx24, Ddx41, Ddx5, Ddx52, Decr2, Def8, Dele1, Dera, Dexi, Dffa, Dgkd, Dglucy, Dhrs7b, Dhrs9, Dhx32, Dhx58, Dhx8, Dipk1c, Disp2, Dlgap4,
Dlgap5, Dlst, Dmac2l, Dmgdh, Dmxl2, Dnah1, Dnah5, Dnaja2, Dnajc28, Dnajc30, Dnase2b, Dnlz, Dnph1, Dnttip1, Dnttip2, Dock8, Dph2, Dph3, Dph7, Dpm1, Dpys, Dqx1, Drc1, Drc8, Dsc2,
Dstn, Dtx3l, Dus1l, Dusp14, Dusp23, Dusp3, Dusp8, Dync2li1, Dyrk3, Dysf, Ece1, Echdc1, Echdc2, Echdc3, Eda, Edf1, Eepd1, Efcab9, Egln1, Ehd4, Ehhadh, Eid2b, Eif1ax, Eif2b4, Eif2b5,
Eif2d, Eif2s1, Eif3e, Eif3j1, Eif4e, Eif4e3, Eif4ebp3, Eif4h, Elfn2, Elmo1, Elovl7, Emc2, Emc9, Eml4, Eml5, Emp2, Enc1, Endod1, Epb41, Epb41l1, Epb41l4a, Epg5, Epha1, Ephx1, Ephx2,
Eppk1, Eps8l2, Erbin, Ercc8, Ero1b, Esam, Etnk2, Ets2, Evpl, Ewsr1, Exoc3, Exoc4, Exoc6, Exosc10, Ext1, Eya4, F11r, F13b, F2rl1, Fabp6, Fah, Fam120b, Fam131c, Fam171b, Fam181a,
Fam241a, Fam241b, Fam47e, Fam53a, Fam72a, Fam98a, Fam98b, Fbxo3, Fbxo33, Fbxw11, Fdft1, Fdx1, Fdxacb1, Fem1a, Fem1c, Fermt1, Fes, Fez2, Fezf2, Fgf21, Fgfr2, Fggy, Fis1, Fkbp1a, Flii,
Fmo1, Fmo2, Fmo3, Fmo5, Fndc10, Folh1, Foxn2, Foxo3, Foxred1, Frat2, Frk, Fry, Fsaf1, Fsbp, Fth1, Fxyd1, Fyb2, Fzr1, G3bp1, G3bp2, G6pc2, Gabrb3, Galk1, Galns, Galnt11,
Galnt14, Ganc, Gas2l1, Gas7, Gata4, Gatd1, Gatd3a, Gbe1, Gbx2, Gca, Gch1, Gclm, Gcnt2, Gdi2, Gfap, Gfod2, Ggt6, Gid8, Gipc2, Gls2, Glt1d1, Glyctk, Cycs, Gmfb, Gmfg,
Gmpr2, Gne, Gng12, Gnl2, Gnpat, Gnpnat1, Golga7, Golt1a, Gosr2, Gpat4, Gpatch2l, Gphr, Gpld1, Gpr12, Gpr39, Gprc5c, Gps1, Gpx1, Gpx4, Gpx7, Gramd1c, Greb1, Grina, Grwd1, Gsap,
Gsg1l, Gstk1, Gstt1, Gtf2a2, Gtpbp4, Gtpbp8, Guf1, Gyg1, H1f2, H2ac19, H2ax, H3-3A, H3-3B, H3c13, Habp2, Habp4, Hacd2, Hal, Haus7, Hbegf, Hdac10, Hdac8, Hddc3, Heatr1, Heatr6,
Helz2, Hemk1, Henmt1, Herc4, Hes6, Hexb, Hgd, Hibch, Higd2a, Hint3, Hjurp, Hjv, Hmga1, Hmgcs1, Hmgn2, Hnf4a, Hnmt, Hnrnpc, Hnrnpm, Hnrnpu, Hpn, Hs6st2, Hsbp1, Hsd17b13, Hsd17b6,
Hsf2bp, Hspa2, Hspe1, Dap, Idh3b, Idh3g, Idi1, Iffo2, IFI27L2, Ifi35, Ifih1, Ift52, Iftap, Igfbp2, Iglon5, Ihh, Il1r1, Il22ra1, Ilf2, Immp2l, Impa1, Inca1, Inf2, Insig2, Insyn1,
Ints4, Invs, Ipo5, Iqcn, Iqsec1, Irf7, Isca1, Isg15, Isg20, Ism2, ISOC2, Ist1, Itfg1, Itgb3bp, Itm2b, Itpkc, Iyd, Jade2, Jarid2, Jund, Kalrn, Kbtbd11, Kbtbd13, Kcnab1, Kcnh7,
Kcnk5, Kctd3, Kctd9, Kdm2a, Kdm5b, Khdrbs1, Khk, Sco1, Klhdc7b, Klhl3, Kmo, Kpna2, Kri1, Krt18, Krt20, Krt23, Krt8, Kti12, Kyat3, Lacc1, Lamp1, Lamtor1, Lancl2, Laptm4b, Large1,
Lasp1, Lcn12, Lcn8, Dld, Ldlrad4, Letm1, Lgi4, Lhx2, Lhx6, Lig3, Lig4, Limch1, Limd1, Limk1, Lipa, Lipc, Litaf, Lmo2, Lmo4, Lmo7, Lmod3, Lnx2, Lonp1, Lpar1, Lrrn4,
Lrmda, Lrp11, Lrrc20, Lrrc39, Lrrc58, Lrrc75a, Lrrc8d, Lrtm2, Lsr, Lta4h, LTO1, Ly6d, Ly6e, Ly6k, Lynx1, Lyplal1, Lyrm2, Lyrm7, Lztr1, Macroh2a2, Mafg, Mal2, Man1a2, Man2b2, Map1lc3a,
Map2k6, Map3k1, Map3k13, Map3k14, Map7d1, Mapk8, Mapt, Marchf8, Marcksl1, Mars2, Mblac1, Lpcat4, Mccc2, Mcee, Mcmbp, Mdh1, Mdh2, Meak7, Mecr, Med12, Megf9, Melk, Mettl14, Mfge8, Mfn2,
Micos13, Micu1, Micu2, Mief2, Mien1, Mier2, Mif, Mims1, Mindy1, Misp3, Mkln1, Mknk2, Mkrn2os, Mlst8, Mmachc, Mme, Mmp24, Mmut, Mocos, Mocs3, MORC2, Morc3, Morn2, Mphosph10, Mpnd,
Mpp7, Mppe1, Mpped2, Mpv17l, Mpzl3, Mrm3, Mrpl12, Mrpl19, Mrpl24, Mrpl34, Mrpl35, Mrpl36, Mrpl40, Mrpl46, Mrpl50, Mrpl54, Mrps18a, Mrps31, Mrps34, Mrps35, Mrs2, Mrtfb, Msmo1, Msra, Mtch1,
Mterf2, Mtfmt, Mtfr1l, Mthfs, Mtif3, Mtln, Mtmr11, Mtnap1, Mtnr1a, Mtpap, Mtrfr, Mul1, Mvb12a, Mvk, Mvp, Mybl1, Mycbp, Myh10, Myh4, Myh7b, Myh9, Myl12b, Myl6, Myo10, Myo19,
Myo1c, Myo1e, Nmi, Myo1d, Myo5b, Naa20, Naglu, Nalf2, Nampt, Nans, Nap1l4, Napa, Narf, Nat9, Nbr1, Ncam2, Nccrp1, Nckap1, Ncoa7, Ndel1, Ndfip2, Ndrg2, Ndufa10, Ndufa11, Ndufa13, Ndufa2, Ndufa8,
Ndufa9, Ndufab1, Ndufaf1, Ndufaf3, Ndufaf4, Ndufb10, Ndufb6, Ndufb8, Ndufc2, Ndufs1, Ndufs2, Ndufs3, Ndufs6, Ndufs7, Ndufs8, Ndufv1, Ndufv2, Nectin2, Nedd9, Nek3, Nell1, Neu3, Nfasc, Nrf1, Nfic,
Nfkbib, Nfya, Nfyc, Nifk, Ninj1, Nipal3, Nisch, Nit1, Nkiras2, Nkrf, Nln, Nme4, Nmrk1, Noc3l, Noct, Nol4l, Nol6, Nol9, Nolc1, Nop16, Nop2, Nop56, Nop58, Nos1ap, Npffr1,
Nphp1, Nqo1, Nr0b2, Nr1i2, Nrg1, Nrip1, Nsdhl, Nsun2, Nt5dc3, Ntrk2, Nub1, Nudt12, Nudt13, Nudt18, Nudt19, Nudt4, Numa1, Nup210, Nup42, Ociad1, Odc1, Odr4, Ogdh, Ogfr, Olfm3,
Olfml1, Olig1, Omd, Oplah, Orc4, Ormdl3, Osbpl2, Osbpl3, Osbpl5, Osbpl9, Osgin1, Osgin2, Ost4, Ostf1, Otc, Otud1, Otud7b, Otulinl, Oxld1, Oxnad1, P2rx5, Paip2b, Pak2, Palmd, Papss2,
Park7, Parl, Parp10, Parp12, Parp16, Parp3, Parp4, Parp9, Parva, Patj, Pax2, Paxx, pc, Pcbd2, Pcgf3, Pcyt1a, Pcyt2, Pdcd11, Pde12, Pde4c, Pde4d, Pde7a, Pdha1, Pdia5, Pdlim1,
Pecr, Pef1, Pemt, Pepd, Per2, Pex11b, Pex13, Pex19, Pfdn2, Pfkfb3, Pgap6, Pgghg, Pgk1, Pgls, Pgm1, Pgs1, Phka1, Phkb, Phrf1, Phyh, Phyhd1, Pigr, Pitpnm2, Pkhd1, Pkp4,
Pla2g6, Plb1, Plbd2, Plekha8, Plekhm3, Plekhn1, Plin5, Plk2, Plpbp, Plpp2, Plpp5, Pls1, Plscr2, Pmm2, Pnpla2, Pnpo, Rbp4, Polr2l, Polr3gl, Postn, Ppa1, Ppa2, Ppan, Ppargc1b, Ppia,
Ppif, Ppil4, Ppl, Ppp1r9a, Ppp4r1, Pprc1, Prc1, Prdx2, Prdx5, Preb, Prelid1, Prelid3b, Prkab1, Prkca, Prmt6, Prodh, Prpf19, Prpf3, Prps1, Prune1, Psen2, Psma4, Psmb10, Psmd8, Psme2,
Psmg2, Pspc1, Pstpip2, Tep1, Ptgds, Ptges2, Ptgr2, Ptms, Ptpn1, Ptpn21, Ptpn6, Pts, Pttg1ip, Pwwp2b, Pxmp2, Pxylp1, Pyroxd1, Pyurf, Qsox1, Rab32, Rab43, Rab5b, Rab5if, Rab6a, Rabl6,
Rad51d, Rad54b, Ranbp6, Rap2c, Rapgef4, Rarres2, Rasl11b, Rasl12, Rbck1, Rbm12, Rbm17, Rbm24, Rbm27, Rbm39, Rbsn, Rcan1, Rcbtb2, Rcc1l, Rdh10, Rdh5, Reck, Reep4, Rffl, Rfwd3, Rgs8,
Rhbdd2, RHCE, Rhoa, Rhod, Rhpn2, Rida, Rigi, Rin2, Riok2, Riox2, Ripk2, Ripk4, Ripor2, Rmdn1, Rmdn3, Rnase4, Rnaseh2b, Rnd2, Rnd3, Rnf135, Rnf139, Rnf149, Rnf152, Rnf181, Rnf185,
Rnf186, Rnf187, Rnf19b, Rnf32, Rnf39, Rnf40, Rnf6, Sag, Rnpepl1, Rogdi, Rpl22l1, Rpp14, Rraga, Rragc, Rras, Rrp12, Rrs1, Rskr, Rsl24d1, Rsu1, Rtn4ip1, Rtraf, Rundc3b, Rusc2, Rwdd3,
Rwdd4a, S100a1, S100a10, S100a11, Sack1h, Sae1, Samd4, Samd9l, Sar1a, Sardh, Satb2, Sbds, Scaf8, Scai, Scarb1, Cd36, Scmh1, Scn2a, Sco2, Scrn2, Scube1, Scyl2, Sdha, Sdhaf1, Sdhaf2, Sdhb,
Sdhc, Sdr39u1, Sec14l2, Sema3b, Serf2, SERHL2, Serinc5, Serpinc1, Setbp1, Setd4, Sf3b1, Sf3b2, Sfxn1, Sgms2, Spp1, Sh2d4a, Sh3bp5, Sh3gl1, Shank2, Shisa6, Shmt2, Shpk, Shroom3, Siae, Simc1,
Sir2l1, Siva1, Ski, Slc10a3, Slc10a5, Slc13a5, Slc16a12, Slc16a5, Slc17a2, Slc17a4, Slc18a1, Slc20a1, Slc22a3, Slc22a4, Slc22a7, Slc22a8, Slc25a10, Slc25a12, Slc25a15, Slc25a17, Slc25a22, Slc25a29, Slc25a3, Slc25a37, Slc25a39,
Slc25a47, Slc25a48, Slc25a5, Slc26a1, Slc26a6, Slc27a5, Slc2a2, Slc30a1, Slc30a9, Slc35a4, Slc35d2, Slc37a4, Slc38a10, Slc38a3, Slc39a4, Slc41a2, Slc46a3, Slc49a3, Slc51b, Slc52a2, Slc5a1, Slc5a6, Slc67a1, Slc6a13, Slc6a6,
Slc6a8, Slc8b1, Slco1c1, Sltm, Smarca2, Smarce1, Smg5, Smim10l1, Smim24, Smoc2, Smpd3, Smpdl3a, Smyd2, Snapc5, Snrpn, Snta1, Snupn, Snw1, Snx11, Snx17, Snx33, Sod2, Spa17, Spag5, Sparcl1,
Spats2l, Spc24, Spcs1, Specc1, Spg7, Spink1, Spint2, Spmip2, Spmip3, Spns2, Spryd4, Sptan1, Sptbn2, Sqor, Sqstm1, Sra1, Srbd1, Src, Srd5a1, Srebf2, Srfbp1, Srgap2, Srm, Srsf3, Srxn1,
St6galnac6, St8sia3, Stap2, Stard10, Stard5, Stat5b, Stau1, Steap3, Stim2, Stk10, Stmnd1, Stradb, Stxbp2, Stxbp6, Suclg1, Suclg2, Sulf2, Sult1b1, Sumo1, Suox, Supt5, Supt7l, Surf1, Syce3, Synm,
Synpo2, Synrg, Sys1, Syt14, Syt9, Tacr1, Taldo1, Tank, Tars2, Tatdn1, Tax1bp3, Tbc1d19, Tbc1d7, Tbcc, Tbl2, Tbl3, Tbrg1, Tcea3, Tceal8, Tcerg1, Tcf23, Tcim, Tcta, Tdp2, Tead1,
Tefm, Tent2, Tent4a, Terf2ip, Tet2, Tex264, Tfap2e, Tfb1m, Tfrc, Tgfa, Tgfbr2, Themis, Thoc1, Thoc5, Thop1, Thrsp, Thsd1, Thtpa, Thumpd1, Thumpd3, Ticam1, Tifa, Timcc, Timm10, Timm50,
Tinag, Tlcd2, Tlcd4, Tle3, Tle4, Tlr3, Tm4sf4, Tmbim1, Tmbim6, Tmco4, Tmem106a, Tmem141, Tmem147, Tmem177, Tmem185a, Tmem186, Tmem192, Tmem205, Tmem220, Tmem237, Tmem248, Tmem260, Tmem268, Tmem276, Tmem33,
Tmem62, Tmem69, Tmem71, Tmem86b, Tmem87b, Tmem98, Tmprss4, Tnfrsf10b, Tnfrsf12a, Tnfrsf14, Tnfsf15, Tnip1, Tomm5, Tomm6, Top2a, Tor1a, Tor1b, Tpd52, Tpd52l2, Tpi1, Tpk1, Tpm2, Tpr, Tprkb, Traf2,
Trak2, Trappc12, Trdmt1, Treh, Trem2, Trh, Trim13, Trim14, Trim67, Trip10, Trmt1l, Trmt2a, Trmt2b, Trmt6, Trmt61a, Trpm6, Trpm8, Trpv1, Trub2, Tsku, Tsnax, Tspan15, Tspan4, Tsr1, Tstd1,
Ttc13, Ttc23, Ttc36, Ttc38, Ttc39a, Ttc7b, Ttl, Ttpa, Ttyh1, Tubb6, Tut1, Twf1, Txn2, Txndc16, Txndc5, Txndc9, Txnrd1, Tymp, Tysnd1, Tyw2, Uba3, Ubac1, Ubd, Ube2f, Ube2n,
Ubl3, Ubl4a, Ubtd2, Ubxn6, Unc79, Upf1, Upf2, Upp1, Uqcc1, Uqcrc1, Uqcrc2, Uqcrfs1, Urm1, Uroc1, Uros, Use1, Usp2, Usp20, Usp22, Usp4, Usp43, Usp50, Vasn, Vav1, Vav2,
Vcl, Vcpkmt, Vdac1, Vdac2, Vdac3, Vezt, Vipas39, Vkorc1, Vkorc1l1, Vpreb3, Vps25, Vps28, Vps36, Vps52, Vtcn1, Vwa3b, Vxn, Wbp1, Wdpcp, Wdr1, Wdr25, Wdr36, Wdr43, Wdr5b, Wdr62,
Wfdc1, Wfdc3, Whamm, Wipf3, Wnt5b, Wnt8b, Wsb2, Wwc2, Wwp2, Wwtr1, Xk, Xrcc5, Ybx3, Yif1a, Yju2, Yme1l1, Ythdc1, Ywhah, Zbtb21, Zbtb37, Zc3h13, Zc3h8, Zc3hav1, Zfand1, Zfhx2,
Zfp276, Zfp322a, Zfp385a, Zfp407, Zfp672, Zfr2, Zfyve9, Zmat1, Zmiz2, ZNF23, ZNF236, ZNF449, Znhit1, Zscan22, Zswim7, Zyx

Down-regulated or lower (1127):
Klhl21, Afm, Skic3, Mtmr3, Dnaaf9, Fam174b, Acap2, Cobll1, Cdc42ep5, Ssx2ip, Kin, Spry1, Cfap141, Cyp8b1, Wipi1, Csk, Crybg3, Tal1, Fbxo21, Slc39a14, Rgs9, Kctd15, Als2, Stard13, Cyb5a,
Lsm11, Bbs7, Nim1k, Cd81, Gfra3, Foxp2, Slc66a2, Enpp3, Smo, Porcn, Gucy1a1, Cnksr3, Adgrd1, Cyb5rl, Natd1, Junb, C1rl, Dip2a, Slc49a4, Epha4, Coq10a, Gpr135, Mecom, Dcaf10, Tenm3,
Tbc1d8, Mreg, Alcam, Msi2, Ss18l1, Llgl2, Kcnab2, Crocc, Tpst1, Psph, Cpne2, Tspan14, Ptp4a2, Slc10a1, Tshz2, Fras1, Aqp1, Kcnj8, Avl9, Csrnp1, Atp2b4, Eml3, Avpr1a, Cntn1, Tbc1d20,
Fbxo38, Phf19, Oaf, Spryd3, Ttr, Atf6, Tcf7l2, Fam117a, Id2, Usp35, Dnase1l3, Sdc4, Tcf19, Sh2b2, Cnppd1, Ubxn7, Epn2, Grem2, Cys1, Prkd3, Shld2, Renbp, Lifr, Pcdha6, Mtss2,
Tubb4a, Dynll2, Bcl7c, Zfp36l2, Slco2a1, Nmt2, Pla2r1, Septin6, Slc26a11, Cdr2l, Plekhm1, Abi3bp, Phldb2, Trp53inp1, Cbfa2t3, Rab13, Lpin1, Stom, Tarbp1, Atrn, Mxd4, 2900026A02Rik, Wdr91, Flt1, Zfta,
Map3k21, Zc3h6, Tmem51, Susd4, Apcs, Yeats2, Dnajc12, Rarg, Leap2, Flot1, Smad5, Tcp11l2, Ppp1r3c, Tspan12, Ppp1r16b, Gopc, Flcn, Kcnj16, Carmil2, Hsd3b7, Pdzrn3, Usp54, Mob3b, Ca3, Pmm1,
Oit3, Kcna2, Afmid, Cib2, Golim4, Slc36a4, Mbnl1, Rlig1, Ldhb, Rdx, Acsl1, Arhgap6, Ppargc1a, Eloa, Dennd6a, Phactr2, Nrbp2, Fam117b, Tmem47, Iqgap2, Ankrd50, Bik, Nt5dc2, Zfand4, Dtnbp1,
Tlr5, Zfp579, Gba2, Pdcd4, Pex14, Hand2, Smim1, Traf4, Birc2, Rhoq, Intu, Cdo1, Pde7b, Klf7, Cldn14, Cbs, Slc8a3, Map4k3, Rps6ka1, Ptbp1, Pear1, Slc7a2, Susd6, Triobp, Mfhas1,
Cflar, Pogk, Sesn2, Dnase2a, Extl1, Bach2, Zfp385b, Slc16a1, Spc25, Cenpo, Epb41l2, Cdh18, Mpzl2, C1galt1, Slc39a5, Alb, Tek, Amigo1, Kdm6b, Zfp652, Clstn3, Lrat, Chp2, Ppfibp1, Ap5s1,
Pfkm, Camk2n1, Fgf1, Nxn, Cggbp1, Foxp1, Slc25a46, Aifm3, Pde3a, Ppara, Nab2, Efna3, Ednra, Slc19a1, Ppp2r1b, Gucy1b1, Smad6, Cd47, Stard8, Hcn4, Carmil1, Mn1, Pcgf2, Gdf10, Itga1,
Vldlr, Smad7, Abhd6, Gna14, Fam43a, Wipf2, Piga, Setd1b, Dmac2, Prss8, Csrnp2, Fbxo32, Pnldc1, Masp1, Tbc1d24, Rmdn2, Epb41l4b, Tinf2, Rbm33, Ephb4, Slc22a15, Notch3, Mfsd2b, Rbm20, Plpp3,
Cdk2, Agmat, Dlg1, Sall2, Nr5a2, Pdzk1, Tmem164, Pon1, Lhpp, Arhgef10l, Rbms1, Ccng2, Ugcg, Gask1a, Sos1, Lpar2, Msh3, Mettl26, Klf10, Pi4k2b, Zc3h12c, Ccnd3, Pcp4l1, Fam53b, Maml3,
B3gnt3, Ago1, Prkg1, Frmd4a, Aak1, Plxnd1, Dock4, Srgap3, Cabyr, 6430548M08Rik, Tsc1, Hspb6, Tmcc2, Bambi, Ptprb, Slc16a2, Kcnk10, Lrrn3, Galnt7, Ntn4, Sigirr, Inmt, Kcne4, Hlf, Sema4a,
Dennd4a, Pkdcc, Gclc, Mon2, Sh2d3c, Bmp2, Nde1, Fbxo17, Ghrl, Vezf1, Fhl1, Jade1, Atp2b2, Rnasel, Wdr19, Psmd9, Zfp366, Zeb2, Lgals4, Prkaa2, Megf8, Mbtps1, Cbx2, Dio1, Dnajc10,
Cyp7b1, Arfgap2, Cops7b, Adrb3, Tle6, Cnot6, Malt1, St6galnac3, Ppm1m, Atp8b4, Olfm1, Cep131, Nfia, Ptpn3, Edc3, Slf2, Arl15, Yy1, Itpka, Wsb1, Necap1, Fam20a, Lrrc42, Pde8a, Uri1,
Ugp2, Rgl1, Tapt1, Cacnb2, Bcar1, Tfdp2, Nectin1, Nxpe2, Sgpl1, Mllt10, Mast4, Sstr2, Adgra3, Il13ra1, Cfd, Fzd1, Rcbtb1, Xpr1, Samd8, Tnfrsf1a, Sack1g, Dna2, Aatk, Zfp618, Chrnb2,
Slc9a9, Dnase1, Hsf2, Mapre2, Neurl2, Slc25a33, Podn, Chic1, Pnisr, Dpy19l3, Ca1, Cnpy4, Mlh3, Sipa1l3, Ccn2, Slc13a2, Trim2, Nrn1, Mylip, Cdon, Plin4, Ly96, Tpst2, Ctdspl, Rpa3,
Mark1, Crhr2, Cyp4b1, Smim13, Tspan7, Znrf1, Asap1, Fyn, Mindy2, Espn, Mmrn2, Cyp26b1, Ctif, Cnmd, Cnnm2, Ackr2, Acbd5, Arl5a, Sorbs1, CNTNAP5, Ubr4, Wfdc12, Bcl2l11, Nfil3, Spata3,
Tet3, Nucks1, Robo4, Gfra1, Prodh2, Dcps, Msh2, Dpy19l1, Hipk1, Rcl1, Arhgap24, Pla2g12a, Cxcl12, Dolpp1, Stimate, Colec10, Kcp, Myo6, Nfyb, Ing2, Extl3, Ncald, Kyat1, Rab5a, Mical2,
Htr1b, Jag1, Zbtb39, Atxn2, Adamts10, Inhbc, Fermt2, Ogn, Stag2, Stab1, Plpp1, Rab17, Tnik, Ctla4, Amigo2, Tmem101, Apbb1, Plaat3, Dclk3, Tmem144, Gcfc2, Chst15, Yap1, Awat2, Plk3,
Slc25a44, Msrb3, Rnf169, Zc3h12d, Bace1, Usp3, Aph1b, Ccdc6, Madd, Calcrl, Nr2c2, Rnf167, Nr1h4, Gid4, Bin1, Slc12a2, Rcc2, Enho, Tcaf2, Ptpn12, Sertad2, Fahd1, Syn3, Eng, Tert,
Bag4, Reps2, Mmp9, Pmepa1, Tpbgl, Traf6, Lepr, Cep152, Ssbp3, Smoc1, Arap3, Fn3k, Disp1, Igf2bp2, Fign, Ddr2, Fam219a, Wdfy2, Rrm2, Tk1, Irf2, Mtr, Cobl, Tnk2, Arhgap42,
Shoc2, Thrb, Efcc1, Pcdh1, Igfbp1, Ngfr, Piezo1, Spsb4, Eif2ak3, Abhd17c, B4galnt1, Alkbh5, Gck, Wdfy1, N4bp2l1, Slc38a2, Them4, Adgra2, Raf1, Frrs1, Naa16, Tinagl1, Tnfrsf21, Cd38, Cntfr,
Parvb, Chpt1, Topors, Spib, Pgm2l1, Wrnip1, Fzd8, Id4, Sytl1, Ppp2r5a, Uck1, Cfi, Tbc1d2b, Klb, Ammecr1, Gria3, Ppp2r3a, Dact1, Rabep2, Sgce, Nlrp12, Dffb, Zfp516, Pals2, Acvr1c,
Rad21, Atp13a3, Med12l, Irx3, Fgfr4, Snx7, Tmem254, Tamm41, Sntb2, Polg, Psmd7, Wnt2, Prdm10, Hgfac, Tgfbr3, Jak2, Hunk, Wdr81, Myorg, Sars1, Stk16, Spag1, Plekhf1, Trmt9b, Ankrd24,
Rasa3, Ada, Slc25a42, Lrrc4c, Smad4, Bahcc1, Cpeb4, St3gal4, Slc30a5, Mypop, Cemip2, Vegfd, Rasgrp3, Amer1, Arhgap31, Tnpo2, Cep164, Fst, Agtrap, Exoc3l2, Tuba1b, Mia3, Ano6, Appl2, Smad3,
L3hypdh, Jmy, Arhgef40, Minpp1, Cpne1, Slc20a2, Tedc2, Cavin2, S1pr2, Plekhg1, Mat1a, Hmgcs2, Slc19a2, Gpc4, Sgsm1, Galc, Hao2, Washc1, Gnai3, Lin54, Mrgpre, Pde9a, Hagh, Stmp1, Psmd3,
Pacsin3, Prr36, Cyth1, St6gal1, Crlf2, Nt5e, Nadk2, Abi2, Zfyve26, Cd300lg, Pcdh20, Sell, Bcl2l2, Afap1l2, Ric3, Pola2, Zkscan1, Fam89a, Kcnn2, Gabarapl1, Gas1, Ung, Epc2, Wdr26, Tmem204,
Got1, Rspo3, Tspear, Apoh, Atp2c1, Bmp5, Ccnf, Itpkb, Ddi2, Fam13a, Mapk15, Ocstamp, Rps6ka2, Pecam1, Ptpn9, Pm20d2, Tmed8, Pcbp4, Pqbp1, Dgat2, Arhgap45, Mtm1, Osbpl7, Zfp703, Slc39a12,
Rfx3, Tanc2, Gnpda1, Bco1, Srrm4, Hsd17b10, Stat5a, Clec4g, Xylb, Pter, Syde2, Retreg1, Colec12, Pld2, Tab2, Zfp667, Ank, Metrn, Tspan33, Rnf2, Dhx36, Pde2a, Serpina6, Il17ra, Oaz2,
Wdr7, Stab2, Timp3, Dclre1c, Atf7, Chp1, Cecr2, Shf, Shank3, Kdm3a, Adgrl4, Sap130, Zmynd8, Dll4, Zdhhc20, Adra1d, Tm9sf3, Arl6ip1, Proca1, Ppp2r5e, Heg1, Pard3b, Fam120a, Tjp3, Pde4b,
Sp100, Rassf5, Arhgef11, Ldhd, Abcc4, Glud1, Hmbox1, Kctd21, Hmcn1, Smc5, Kdr, Snx30, Bcr, Marf1, Atg2b, Sdr9c7, Fbxl20, Sgk3, Smim3, Slc29a1, Zfyve1, Ppm1b, Arrb1, Ulk2, Rab21,
Bmf, Psmg3, Wdr59, Klhl2, Sgms1, Stard9, Plekhf2, Tnks2, Klhdc7a, Notch1, Slc29a3, Cept1, Slc35b4, Ogg1, Hapln4, Sdc2, Atg7, Ddhd1, Plekhg5, Prr16, Clcn5, Slc1a2, Traf3ip2, Abcc9, Cebpa,
Golm2, Mrc1, Pkdrej, Gpx6, Dyrk1b, Nfe2l1, Rtn4rl1, Hip1r, Adamts13, Eps8, Nemp1, Stk40, Pld6, Enpep, Stam, Ptp4a1, Tpp1, Dcaf17, Ctdsp1, Pias3, Cdk20, Cmip, Cyp46a1, Pla2g15, Prob1,
Erbb2, Adgrl1, Trim62, Rbms3, Crebrf, Rhou, Fnta, Txnip, Tanc1, Prickle1, Atf5, Fbxw9, Nthl1, Slc66a1, Stx2, Ehbp1, Lrit2, Rhobtb3, Cacna1d, Retsat, Atoh8, Maf, Adam9, Hamp, Slc16a10,
Pip5k1c, C1qtnf7, Fndc3b, Nherf2, Stat3, Dixdc1, Nfat5, Taok3, Slc39a8, Rarb, Tmprss7, ZNF707, Nck2, Garem1, Itih1, Sertad3, Cyyr1, Ksr2, Hlcs, Atosa, Barhl1, Cdip1, Ccdc30, Psip1, Bend4,
Slc26a4, Phldb1, Dpysl2, Spata13, Ston1, Brd3, Kat2b, Adora1, Apom, Hs1bp3, Itpr2, Ifrd1, Grk3, Aggf1, Dnmt3a, Grpel2, Acvr2b, Itih4, Srpk2, Tmx4, Rspry1, Rap2a, Cadm4, Elmo2, Adgrf5,
Ube2e2, Usp27x, Gpihbp1, Ccbe1, Reep3, Mcm10, Dyrk2, Lrrk1, Ksr1, Xiap, Atg101, Agt, Lrrc3, Chpf2, Cln6, Syp, Osbpl8, Inpp4a, Enpp6, Rab36, Dock7, Cela1, Stx1b, Eif5, Haus6,
Smap2, Tmem266, Lrch1, Tyw5, Peli3, Prxl2c, Lrp6, Fnip2, Fhod1, Tsen54, ZNF582, Peak1, Gramd2b, Lgr4, Plcb3, Pnrc1, Pnma8c, Lyrm4, Ablim3, Aplf, Pipox, Pcnt, Klf11, Cd55, Plekha6,
Rec8, Ulk1, Mapda, Kcnb1, Capn2, Fgd5, Slc37a3, Zfpm2, Heca, Hdc, Adcy1, Hus1, Adcy9, Slc43a2, Etv3, Syt1, Slc60a1, Mavs, Styk1, Rbm38, Map3k5, Arid3a, Reln, Tlk1, F7, Fbxo31,
Nrp2, Wdr90, Asap2, Cdh5, Creb3l2, Aqp9, Npr1, Tmie, Plxnc1, Ralgapa2, Plxna2, Cyp2e1, Sort1, Tspyl5, Fam222a, Gmnn, Ppp1r2, Rab34, Ociad2, Plekhg3, Bmp1, Insr, Dync1h1, Efnb1, Tln2,
Bicral, Ptch1, Zbtb7b, Loxl4, Klhl20, Rab4a, Clec14a, Srrm2, Elk3, Elk1, Tent5a, Pklr, Zfhx3, Pag1, Sufu, Sik3, Arrdc4, Pafah1b3, Tmem79, Ctsz, Zhx3, Zfp507, Lgr5, Fgl1, Xpot, Gan,
Man1c1, Alg11, B3gnt8, Map2k5, Cdk19, Gpd2, Adipor2, Tfap4, Slc17a8, Nqo2, Fbxl22, Mapk4, Rfc3, Vps18, Bivm, Fbxo8, Six5, Coro1c, Deptor, Hipk3, Syce2, ZNF395, Map3k3, Ltbp4, Pde6h,
Efna1, Lgi3, Ccdc166, Radil, Cd164, Rassf6, Ccdc152, Neil2, Ly75, Sh3d19, Ntrk1, Cidea, Clock, Atp11c, Rnf145, Tbc1d1, Itsn1, Gadd45a, Fam76b, Plekhh3, Ddit3, Tns1, Phc1, Pim3, Hao1,
Chn2, Lhfpl2, Slc3a2, Lims2, Itga3, Slc43a3, Casp6, Creg1, Chsy3, Fcho1, Tmem131l, Slc13a3, Glce, Pold1, Helb, Rxra, Usp45, Gas2l3, Fam171a1, Abcd2, Rnf125, Cfap20, C2cd3, P2ry4, Slc16a13
